# PARP14

Organism: Homo sapiens
Source: CM4AI KOLF21J CRISPRi Gene Perturbation Atlas, Harmonizome

Up-regulated genes (214):
AADACL3, ADGRD1, ADRA1B, ADTRP, AGR2, AICDA, AJM1, AKAP17A, AKR7L, ALK, APOH, ARHGAP36, ARRDC5, ATP6V1D, B2M, B4GALNT2, BCL2L15, BMP3, BNIP2, BTC, BTNL8, C1GALT1C1L, C1orf53, C20orf202, C2orf78,
C3orf80, CALR3, CATSPER3, CAVIN3, CCDC187, CCDC198, CCL27, CCL5, CCR9, CD48, CDH10, CEACAM20, CFAP299, CFAP65, CGB7, CHRD, CHRFAM7A, CHRNA2, CHRND, CITED1, CLDN14, CPSF4L, CSF1R, CXCR5, CXorf65,
CYP26C1, CYSTM1, DAPP1, DCST1, DIO1, DMP1, DNAJC5G, DRC11, EDDM3A, EEPD1, EIF4E1B, EMCN, ERCC4, ETV2, FAM167A, FBXO39, FGF4, FKBP1C, FOXD1, GATA4, GDNF, GIMAP4, GLYAT, GNLY, GOLGA6A,
GOLGA8J, GOLGA8N, GPAT2, GPR132, GPR55, GPR78, GRIA2, GRP, GSTK1, GSTT2B, H2BC11, HBA2, HCRT, HES1, HGD, HIGD2B, HLX, HRH1, HTR3C, IFITM10, IGSF10, IL17B, IL2RA, IRGM, IRX1,
IZUMO4, KCNA2, KCNJ10, KCNK17, KCNU1, KLLN, KNG1, KRABD1, KRCC1, KRT72, KRTAP13-4, LEMD2, LGSN, LIX1, LRG1, LRRC56, LSM7, LURAP1L, LYSMD2, LYZL6, MEOX1, MEP1A, MSANTD1, MYH7B, MYO1G,
NDRG1, NEUROG1, NEUROG2, NIPAL4, NRSN1, NTAQ1, NTRK2, NTSR2, NUP58, OOSP1, OPRM1, OR13A1, OR2A1, OR52A5, OR9H1, ORM2, OTOF, OXGR1, PADI6, PAX2, PDE6C, PHF24, PLA2G4E, PLCXD2, POSTN,
POTEF, PPP1CC, PPP1R3A, PRORP, PTCRA, PTPRQ, QNG1, QRFP, RAB6C, RAB7B, RASA4, RPEL1, SCEL, SCGB3A1, SCML4, SH2D1B, SLC1A2, SLC22A11, SLC22A9, SLC36A3, SLC7A9, SLCO1C1, SLITRK1, SMARCA2, SMYD1,
SNAI2, SPAAR, SPACA5, SPATA31G1, SPDYC, SRBD1, ST6GALNAC1, SVOP, TAFA3, TARM1, TAS1R1, TAS1R2, TENT5D, TGM3, TGM4, TMEM121, TMEM272, TMEM31, TMEM52B, TMEM86A, TNFRSF17, TNFRSF6B, TNNI1, TPPP, TRIL,
TRIM55, TSSK4, TUBA3D, URAD, USP11, USP15, VCX3B, VTA1, ZCCHC12, ZMYND15, ZNF503, ZNF556, ZNF587B, ZNF83
